Gene list: CYBA
Species: Homo sapiens
Database: Harmonizome dataset LINCS L1000 CMAP CRISPR Knockout Consensus Signatures
Description: cytochrome b-245, alpha polypeptide. Cytochrome b is comprised of a light chain (alpha) and a heavy chain (beta). This gene encodes the light, alpha subunit which has been proposed as a primary component of the microbicidal oxidase system of phagocytes. Mutations in this gene are associated with autosomal recessive chronic granulomatous disease (CGD), that is characterized by the failure of activated phagocytes to generate superoxide, which is important for the microbicidal activity of these cells. [provided by RefSeq, Jul 2008] (NCBI Entrez Gene Database, 1535)
Link: https://ncbi.nlm.nih.gov/gene/1535
Set type: gene perturbation
Association: gene-gene associations by differential expression of gene A following perturbation of gene B
Measurement: gene expression by L1000 assay

Increased expression (250):
IFI27, CXCL8, APOD, ISG15, XIC, MX2, MX1, MGLL, NFATC3, HSPA1A, NEAT1, SCGB2A2, IFI44L, GOLGA8A, PLAAT3, IFI6, IRS2, CXCL1, TENT5A, TNFRSF10B, OAS3, NOTCH2NLA, JMJD6, GOLGA8H, AGR2,
IER5, SOX4, TGFBR3, G0S2, SCGB1D2, SPAG9, STC1, DUSP5, CUX1, GPRC5A, ARHGAP29, MTUS1, CXCL14, AMIGO2, ABCG1, BST2, KLK11, NPIPA1, IRF7, CRISP3, NBPF10, ADCY9, SETD5, IRS1, JMJD1C,
KRT17, HMOX1, HSPB8, AKAP8L, HTATIP2, OSR2, LAMA2, DUSP4, BRD2, GAREM1, MVP, TSC22D2, IL1B, INAVA, LRRFIP1, KDM5A, MIR22HG, PKD1P1, AREG, TACSTD2, PILRB, BTG1, ARID4B, TAP1, MAFB,
STK26, CHD4, ATP1B1, CEACAM6, SLC24A3, IFIT1, OAS1, TRIM29, S100A11, SLC75A1, BRD4, USP32P2, CDKN1A, MID1, SLC20A1, CCL13, SCRIB, BAG3, HOPX, IGF2BP3, KMT5B, TOX3, S100P, TFPI2, FAM50A,
CTSA, IL6R, SLC12A2, GAS6, RAB9A, GNA11, SPATA20, RALGDS, CTTN, DEFB1, TNFAIP2, MAFG, MYO6, IL6, ADGRF5, SASH1, MAST4, PLXNA1, RND3, PHIP, RIGI, CYP1A1, ADIRF, LAMA3, LAMP5,
STX3, PPFIA1, TCN1, PALLD, OAS2, ATF7IP, XAF1, CFD, KDM2A, LIMCH1, SPINK1, TPP2, IGF1R, SCAF4, KANK1, PCSK5, ANKRD11, INSR, BTG2, BCL3, ITPRID2, HERC6, MAP4K4, H2BC5, LPP,
RBMS1, PRRC2C, NFAT5, IFIT3, TGM2, MCM2, ZNF185, CLPX, S100A12, PAEP, DEGS1, TOB1, RAMP1, KRT14, IFI44, LAMB1, EFNA1, LAMA5, INPP4B, ADAMTS1, USP9X, GLA, KLHL21, NFIB, EPCAM,
NAV2, CXCL5, HSPA4L, GOLGA4, TP63, NXF1, KLF13, RABGGTB, RHOF, KLC1, GADD45A, PLAU, ARAP2, SMAD3, LPCAT1, NT5E, KLHL24, IGHMBP2, ZZEF1, RRAGC, SERPINB2, FLNA, H2BC12, FHL2, SIK1,
PIP, MAF, MXD4, IKZF1, SUSD6, LAMC2, ACTN4, SLC39A4, SQSTM1, MT1H, IGF2R, CPM, PNISR, CRY1, SFN, MT1X, QPRT, SCUBE2, AKAP8, ASAP2, SAMD4A, MYLIP, NVL, MYC, UBR4,
SOBP, COL4A5, ACSL1, SLC39A6, KDM6B, ERBB2, CLCN7, VWF, PICALM, MT1E, DUSP7, CD55, MAPK8IP3, ARHGEF7, FNDC3B, KDM6A, BASP1, AFF1, AMDHD2, TTC39A, WASL, LIF, HBEGF, TUFT1, KCNK1

Decreased expression (250):
RPS4Y1, GAPDH, SIRT3, EIF5A, FABP7, TXNDC9, HBB, CHP1, FCER1A, FOXG1, CCNA2, MAT2B, ITGAE, POLE2, TMEM14B, CEMIP, MB, DCK, ID1, DLK1, SOX11, NDFIP1, BIRC5, RANBP1, MRPL40,
CHI3L1, CXCL12, AURKB, DLGAP5, RPS5, TMEM158, HS3ST3A1, PRKD3, SELENOW, NTS, FZD6, RNASE6, ARL3, ALCAM, AUTS2, MAD2L1, CA2, RGS10, EIF1AY, GSTO1, PFDN5, GLO1, TM9SF3, MYBL2, NPY1R,
GLOD4, ZDHHC4, PSIP1, CD52, OIP5, HMGN4, CEP15, PCLO, KRCC1, CD2, NRN1, TADA2A, MDFIC, TMEM38B, JCHAIN, NEK2, PSMC3, COPS4, POLB, TMEM14A, COL1A2, HPF1, DNAJA3, GINS1, FZD1,
CHEK2, THYN1, S100A7, ERLIN2, P3H2, SKIC8, DLEU1, HMGCS2, MYBL1, HILPDA, NIBAN1, GDI2, PITX1, HAT1, DPYSL3, NUDT21, ZBED8, YWHAH, LOX, RPA3, ELOVL6, PADI2, MEN1, RPRD1A, ADM,
NUSAP1, ADH1C, SUB1, PRDX3, GINS2, CD48, DSCC1, CALR, RTN1, PEX11A, MOXD1, ALG6, TRMT2B, UBE2N, IFT52, NUCKS1, GGH, LGALS13, GCA, CTNND1, NNMT, RCN2, PCSK1, ASH2L, SV2A,
H1-0, NSL1, PGAM1, KLHDC3, RPA2, GRIA2, RBM3, SRD5A1, AP1S2, TPD52L1, FBL, PSRC1, CNOT8, CA9, ANKS1B, HMGB2, ASB13, ARID4A, CD200, TCEA1, ADD3, RFC2, TRMT5, AGPAT1, DUT,
VAMP5, SELL, ALOX5, RAD54B, PEA15, MRPL19, ESD, GEMIN2, PSMB3, LTF, POP4, ABHD10, BEX3, NRGN, SMCO4, CLEC10A, PEX2, CLCA1, AGA, MOCS2, NDUFB5, NOC3L, LSM2, CCK, TPM2,
CEP55, ASF1A, NQO1, TMA16, NPTX2, NMU, LGALS2, RMI1, TNNT1, ZNF204P, TSPAN6, METTL18, PRKAR2B, NDN, HAUS4, MARCHF1, SKP1, TBC1D31, ATXN10, MUC5AC, COX7A2L, RPP30, CBFB, SRI, NCOA4,
MRPS27, KIF11, MSH2, SHTN1, MRPL39, NTAQ1, GABRP, IFT27, SPC25, ZFAND1, MBOAT2, STMN2, MYH2, ERCC4, CLEC7A, COMMD10, DDX50, DCXR, HSPB6, PRIM1, ANO3, TMEM176A, HMMR, FAM20B, HAPLN1,
CAPG, NUP37, EIF2AK2, KIFAP3, SRP9, SLC35A5, HMBS, SUMO1, RNF5, LIPT1, MYL2, NUDT2, CNIH1, TOX, APIP, C11orf58, ARPC5, TMEM47, QRSL1, BET1, TIPRL, ATP5F1C, STEAP3, LY96, RMND1
